# K562 TRICHOSTATIN A 100NM 24H

Organism: Homo sapiens
Source: Enrichr library Sciplex Drug Perturbation Signatures 2025
Set type: genes differentially expressed after treatment with a drug or compound
Resource: https://jaspar.elixir.no/

Up-regulated or higher (499):
SCAF11 PJA2 DDX6 EPB41 KDM7A MYO1F RAB11FIP1 CNST DMD RSF1 HADHB CRLS1 TMOD1 DNM1 NARS2 POGZ CSNK2A2 TANGO2 EPAS1 ANGPT1 PCM1 BTBD9 MYADM MYO19 ADNP
SND1 TMEM192 TFRC TIMM17B SMAP1 PTPRC RHAG CASP9 TMEM156 GATAD2B PRIM2 CDC73 SORBS1 POLK CBL DHRS7B HS3ST3A1 RPS6KB1 PCYT1A USP34 FCGR2C EPS15 DDX10 CYSTM1 IKZF1
SPATS2 TMEM41A XBP1 FBXO42 KIF13A MYO9A STK38 LARS1 CEP57L1 YOD1 SAMHD1 ZMYM4 MPG USP54 PSMD11 RAB28 GTF3C1 ASAP2 MCFD2 DHX9 LIMS1 YLPM1 ABI2 BAHD1 NBEAL1
RAB6A NCOA3 RALGAPB NCAPD2 ZNF175 FBXL20 CPED1 TBC1D32 SMC6 DCAKD UHMK1 FUBP3 MAGT1 GALNT5 LRBA FBXL17 PNISR GFOD2 INO80 PIK3CB GMDS NUP133 ZFYVE16 ZFPM2 FBXO11
TXNRD1 PEX6 ASCC1 TOMM40 TAOK3 SEPTIN6 SRPK2 NIBAN1 ATP11B TMEM135 MAP4 SCAMP4 BTBD7 MUSK NUP107 ZNF100 AHCTF1 CD59 MBNL1 NNT ENO1 SSBP2 VPS13B CCDC91 SCMH1
PPP1R9B RRBP1 ACOT7 HNRNPAB SON TMCC1 YBX1 LDLR SMARCC2 RPS27A LDHA XRCC2 SYAP1 H3-3B LYRM2 PAICS KLHL24 KCNN4 NCKAP1 ADIPOR2 MRPS25 GAB2 IGF2BP1 AMBRA1 MKI67
LEPROT TERF2 ANO10 DNAJC1 RCOR3 FOXO3 NCAM2 NCOA1 PPP2R5C ZMYND8 RPSA RPS27 DHX15 RNF10 PCGF6 KLHDC10 LARP4 MARK3 SEC62 TOX4 MGST3 SKA2 SETD2 NUP43 SLC44A5
ATP6V0A1 HNRNPM PRKRIP1 JUND CD46 FBXW7 COPA RALA LSM7 MAP4K3 PRKCSH ZEB1 ELOVL6 RREB1 KPNA6 SFT2D2 SPRED2 STON2 METAP1 NAA38 UBE4B AHI1 RASSF1 WAPL STAU2
CLYBL SLC2A3 MED13L NLRP1 SEC22A CTBP2 ACVR1 LMAN1 HBE1 SCD FRMD8 PKN1 HIBCH FARS2 EGFL7 PUM2 TNFRSF1B TRAM1 RANBP1 AOPEP KIF4A FAM13A ARHGAP17 CLHC1 TRIM27
KAT6A EXOC6 RMND1 GLG1 TARS2 SSR1 ARID1A ARHGAP24 WDR27 TMEM164 NKRF YWHAE ATG2A PTCD3 MBD5 PLEKHM2 NUF2 TMEM131L CHD9 PUM1 PLEC MKRN3 PHKB FNBP1L TBC1D5
FAM117A KLHL20 RPS3A ERI1 PDS5A NFATC3 PKM YY1 CLN8 CHD6 CDC7 FHIT KLHL22 HIBADH NQO1 ACSS2 AGPAT4 PCED1B JMJD1C MXD4 DNAAF9 SLC39A6 RAP1A MSH6 SMC4
NMU ZNF496 LIN52 NR6A1 SP3 SLC25A21 ANAPC5 SLC25A2 NFATC2IP ATP13A3 VIM N4BP1 ELF2 HERC3 FNBP1 PCF11 SETD3 HERPUD2 CRPPA ADRM1 STIM1 RNF217 PHGDH PCDHB16 WAC
SGMS1 UBR3 SQSTM1 MZF1 VDAC2 TRNAU1AP NUP153 GNGT1 HERC1 FAR2 TMEM214 TNRC6A FNDC3A ACTG1 INVS TPST2 GLCCI1 MAU2 CARNMT1 CLCN3 VWA8 RBMX HADHA STX2 PHTF2
TRA2B DNPEP NT5DC1 PCMT1 CNTNAP2 DHRS3 PGRMC2 RPL18 RCC2 RBM4 OPHN1 ZNF451 POLR3H RDH13 UBE2D3 ABL2 TRAK1 NCOR1 MAP3K2 STAT5B RNFT2 ABHD18 ZFYVE28 SLC25A37 ABI1
ZNF804A RBM39 SATB2 REV3L EHBP1 ABHD17B PFDN5 TRIM44 NIPAL3 SHPRH MAN1A1 TCERG1 PSMD6 RAD51B GNAQ FRYL LRRC61 DSG2 VCP BRWD1 UBE4A ZNF254 RAB3B FAM228B DCAF5
HOMER2 SFTPA2 HCFC1 DNAH8 MTREX EEF2K HNRNPA1 RPS9 SNX10 EPC1 SCN9A DLGAP3 FBXO28 OTUD7B ANP32A ZNF292 LAPTM4B ANKRD17 FN1 MACC1 TCF20 DHCR7 FXN FLNB RCC1
RAB3GAP2 MCU ASH1L BARD1 CHML EIF3K ADD2 SOX6 ADAMTS14 AAMDC ST3GAL2 ZER1 VPS41 XPC OLA1 XPO6 PTK2 RANBP9 MAP2K5 NPAT RABGAP1L EVI5 PPP4R3B PLEKHA5 PDPK1
TNIK TMEM245 CRY1 FNBP4 FYRD1 SPPL2A BAZ2A ZNF714 IDE ADGRB3 SMYD3 BIRC6 EIF4A1 CLTC SACK1A SNX9 RAD54L N4BP2L2 HBA1 CAB39 TMEM131 NKTR COMMD1 TGFBR1 SYCP2L
PTPN12 TRRAP DHX36 TTC28 DDX49 ZNRF1 HBG1 CUL4A FNDC3B ADGRL1 HNRNPD RBL1 SLC38A9 NUP35 SKAP2 UBR4 COA1 WSB1 SASH1 SUMF1 NEK7 CFAP161 EIF4E LARP4B ENPP3
DLC1 ITPR1 GOLGA4 STXBP5 CC2D1A TMPO CELF1 PPP6R3 TRPV2 MDM4 CCNT1 TAB2 PDZD8 SYNRG LOC112694756 ATP6V1A AAK1 RYR1 WDR44 ELP6 PPM1H MAML2 ERBIN CD63

Down-regulated or lower (499):
ABL1 ACACA ACLY ACO2 ACSL3 ACTN4 ACTR3 ADAM9 ADNP2 AFF1 AFTPH AGO3 AGPS AHCYL1 AKAP9 ALDH1A2 ALG13 ANK1 ANKRD10 ANKRD11 ANKRD12 ANTXR2 APOOL ARHGAP11B ARHGAP15
ARHGAP18 ARID2 ARID4B ARIH1 ARL15 ASAP1 ASF1B ASH2L ATAD2B ATF7IP ATG5 ATP2A2 ATP2B1 ATP5F1B ATXN7L1 AVL9 BAZ1A BAZ2B BCL2L1 BCR BMPR2 BRAF BRCA1 BRD4 BRIP1
BUB1 BZW2 CA8 CALN1 CALU CAPN7 CAPZA1 CARD11 CARS1 CASP8AP2 CBFB CCAR1 CCDC88A CCS CCT2 CD44 CDC25C CDC27 CDC5L CDCA2 CDK6 CDKAL1 CELF2 CENPE CENPF
CEP295 CFH CFLAR CHD4 CHID1 CHLSN CIZ1 CKAP5 CLASP2 CLIC1 CLIP1 CMBL CMSS1 CNOT4 COG5 COXFA4 CRKL CSE1L CSNK1A1 CTNND1 CUL1 CUX1 CYRIB DCBLD2 DCHS2
DDX46 DDX52 DDX56 DENR DERL1 DGCR8 DHX29 DIAPH1 DIAPH3 DIP2A DIP2B DLG1 DLGAP4 DNM2 DNMT1 DOCK11 DPP7 DYNC1LI1 DYNLL1 DYRK1A ECM1 ECPAS EEF1D EEF2 EGLN1
EIF1 EIF2B3 EIF2S3 ELOF1 ENOSF1 EPM2AIP1 EPRS1 ERCC8 ESF1 ETF1 EZH2 FAM120B FAM13B FAM171A1 FAM178B FAM222B FASTKD1 FCHO2 FDPS FGF13 FLAD1 FOXJ3 FUS GAB3 GABPB2
GABRG3 GAK GALNT11 GALNT2 GAPVD1 GATAD2A GCLM GFOD1 GGNBP2 GLRX3 GLYR1 GMPR GNPDA1 GOLT1A GON4L GPATCH8 GPHN GPR158 GRB10 GSTP1 GTF3C2 H2AC6 HBG2 HBS1L HDAC7
HDLBP HECTD4 HIC2 HLCS HM13 HMGA1 HMGCR HNRNPA2B1 HNRNPLL HPCAL1 HSP90AB1 HSPA9 HUWE1 HYCC1 IGBP1 IMMP2L INTS6 IPO11 IPO7 IQGAP1 KANK2 KDM5A KDM5B KHDC4 KIAA0232
KIAA0319L KIF14 KIF18B KIF20B KIF2A KIF2C KMT2C KMT2E KNL1 KPNA4 KRT8 KSR1 LARP1B LATS1 LBR LIMD1 LIN9 LONP1 LRCH3 LRP12 LRP8 LRRC8B LSM14A LTBP1 LTBP4
LUZP1 LYPLA1 LYRM4 MACO1 MAPKAP1 MAST2 MASTL MBD4 MBOAT2 MBOAT7 MCAM MCM4 MDH2 MECR MED13 MED15 MEIS2 MELK METTL8 MGA MIER1 MOB1B MPC1 MRPL13 MRPS27
MRTO4 MTHFD1L MTHFR MTPN MVD MYH9 MYLIP MYO1D MYO3B NAA50 NADK NASP NBR1 NCOA7 NCOR2 NFIA NFX1 NIN NIPBL NIPSNAP2 NOC2L NOP2 NSD1 NSUN2 NUCKS1
NUDT3 NUMB NUP155 NUP214 NUP98 OGT OSBPL3 P4HA1 P4HB PABPC1 PACS1 PACSIN2 PAFAH1B1 PAFAH1B2 PANK3 PARD3 PARD3B PARK7 PARN PARP1 PCSK6 PCSK7 PDIA3 PHACTR2 PHC3
PICALM PLCL1 PLD3 PMEPA1 PNN POLE PPARD PPHLN1 PPIP5K2 PPP1R12A PPP4R2 PRDX5 PRELID2 PRKAR2A PRKAR2B PRKCA PRKCB PRKX PRMT3 PRMT5 PRPF40B PRRC2B PRRC2C PSMD2 PSPC1
PTGES3 PTP4A2 PTPN7 PTRH2 PUM3 PUS7 RAB2A RAB3GAP1 RABEPK RANBP2 RBBP5 RBFOX2 RBM33 RBPJ RESF1 RHBDD1 RHOBTB3 RINT1 RNASE3 ROCK2 RPAP2 RPL11 RPL13A RPL23A RPL28
RPL30 RPL4 RPL7A RPL8 RPS16 RPS17 RPS18 RPS2 RPS24 RPS5 RPS6 RSBN1L RTN4 SBNO1 SEC61A1 SEH1L SERBP1 SERPINB9 SETX SF3A3 SFMBT2 SFSWAP SFXN1 SH2B3 SINHCAF
SKIC3 SKP1 SLC16A1 SLC25A1 SLC25A15 SLC25A17 SLC25A3 SLC30A5 SLC37A3 SLC38A1 SLC39A11 SLC6A6 SMAP2 SMIM44 SNRNP200 SOAT1 SOS2 SPG11 SREBF2 SRRM2 SRSF4 SSBP3 SSU72 STAG2 STARD3
STIL STK24 STRIP2 STT3B STX5 SUCLG2 SYNJ2 TAC4 TAF1 TALDO1 TAMM41 TASOR2 TCF12 TEX2 TFDP2 THOC2 TICRR TIMP1 TKT TLK1 TMC6 TMED5 TMEM117 TMEM209 TMEM267
TMEM41B TNKS TNPO3 TNRC18 TOP2A TOP2B TPX2 TRAPPC12 TRAPPC9 TRIM24 TRIM33 TRPC4AP TSC22D2 TSPAN5 TTC1 TUBA1B TUBB TUBD1 TUFM TYK2 TYW1 UBAP2 UBAP2L UBE2D2 UBE2E1
UBE2R2 UBE3A UBP1 UBR1 UBR5 UGCG UNC13D UPF2 URB1 USP47 USP6NL USP9X VAPA VCL VOPP1 VPS72 VTA1 VTI1A WDR33 WDR59 WDR82 WDTC1 WRN WWC2 WWOX
XPO1 XRN1 XXYLT1 YARS1 YME1L1 YTHDF2 YTHDF3 YWHAB YWHAZ ZDHHC14 ZDHHC20 ZEB2 ZFC3H1 ZGRF1 ZMPSTE24 ZNF146 ZNF148 ZNF367 ZNF562 ZNF609 ZNF782 ZNF83 ZSCAN5A ZYG11A
